# CPC006 VCAP 6H-BRD-K92301463-10.0

Organism: Homo sapiens
Source: Enrichr library LINCS L1000 Chem Pert
Set type: genes differentially expressed after treatment with a drug or compound
Resource: https://clue.io/

Up-regulated or higher (27):
ADCY2, AKAP9, ANKRD12, AURKA, BDH2, CALU, CASKIN2, CLN3, CPNE6, CUL9, DNAJC4, DOCK6, EDA, ELOC, GORASP2, IL17RC, INVS, ITPK1, MAPRE3, PRDX6, PTK2B, RALBP1, RNF34, STK38, TPI1,
XRCC4, ZNF232

Down-regulated or lower (31):
- STXBP1 (syntaxin binding protein 1)
- DSG2 (desmoglein 2)
- CDKN2D (cyclin dependent kinase inhibitor 2D)
- NOTCH1 (notch receptor 1)
- ARL4A (ARF like GTPase 4A)
- HSPA13 (heat shock protein family A (Hsp70) member 13)
- CEP68 (centrosomal protein 68)
- AKT1 (AKT serine/threonine kinase 1)
- IL1R1 (interleukin 1 receptor type 1)
- NUCB2 (nucleobindin 2)
- DMAC2 (distal membrane arm assembly component 2)
- EYA2 (EYA transcriptional coactivator and phosphatase 2)
- CLU (clusterin)
- CBFA2T2 (CBFA2/RUNX1 partner transcriptional co-repressor 2)
- LILRB3 (leukocyte immunoglobulin like receptor B3)
- CORO1A (coronin 1A)
- ENSA (endosulfine alpha)
- CENPS (centromere protein S)
- NTRK2 (neurotrophic receptor tyrosine kinase 2)
- ZNF83 (zinc finger protein 83)
- HROB (homologous recombination factor with OB-fold)
- ZNF821 (zinc finger protein 821)
- NAXD (NAD(P)HX dehydratase)
- ANK1 (ankyrin 1)
- MIA2 (MIA SH3 domain ER export factor 2)
- HUS1 (HUS1 checkpoint clamp component)
- ANKRD27 (ankyrin repeat domain 27)
- ACADL (acyl-CoA dehydrogenase long chain)
- ANAPC5 (anaphase promoting complex subunit 5)
- ABCE1 (ATP binding cassette subfamily E member 1)
- KCNK7 (potassium two pore domain channel subfamily K member 7)
